BRD-K18296708
Homo sapiens, Harmonizome dataset LINCS L1000 CMAP Chemical Perturbation Consensus Signatures

Set type: small molecule perturbation
Association: gene-small molecule associations by differential expression of gene following small molecule perturbation
Measurement: gene expression by L1000 assay

Increased expression (273):
KLK1, PPP2R5D, PAIP2B, CDX2, NUBP2, KBTBD11, ST3GAL5, AGAP2, BOK, BCL11B, SETD3, UGT2A3, CACTIN, TCF15, INTS13, MLF2, TSPAN12, PCBP3, ACBD4, AASS, ERBB2, PTPRD, GRAP2, AJAP1, CLDN6,
GNA12, EVL, UBTD1, CSDC2, SULT4A1, RIC8B, DNAJC11, KIF20B, ATOH1, GNA11, RPS28, RGS19, CDH15, GDF2, NYX, RITA1, ZBTB7A, KIR3DL3, BLM, BRD7P3, TRIM17, TXN2, BBLN, MXRA8, RASGRP2,
JCAD, PPP1R14D, MIIP, PTGDR2, H1-6, CD300A, CNP, REG3A, DIPK1A, CYTH4, FABP2, CRHR1, URB2, ARHGEF10, CD160, MTA1, ZNF711, PPP2R2D, ISG15, SEMA6C, H1-0, IGF2BP1, LTA4H, ABCA2, MYL9,
APBB1, SCN4A, NFE2L2, ADAMTS7, NPEPL1, CHP2, TUBBP5, CORO1A, MYOG, LCP2, CYP46A1, INTS11, LIM2, NOP2, AGRN, ATP5F1D, SCLY, PDLIM4, PRDM11, ABHD17A, LTK, CDH4, MCM10, CERK, TMEM59L,
EPN2, KDM4C, BCS1L, DGCR5, REXO4, SATB2, SYDE1, LRRC19, CASP5, PRDX2, NDUFS7, ROGDI, SHARPIN, ASMT, MUC3A, NOX5, H2BC13, CXCR2, LETM1, HOOK2, MAP2K2, CHST8, SLC22A13, REEP2, RTL8C,
TBC1D31, ARVCF, ZNF692, RNF123, AURKAIP1, DBP, LILRA2, WWOX, SSBP2, PSD, GIPC2, PTPRS, PRR5, TMEM184B, SLC9A5, DRD4, THAP11, SHQ1, SCO2, FCER1G, GPR4, TUBB4B, ABHD6, SLC25A23, PRKCA,
GDPD5, ERCC6L, GPR32, KCTD5, MNX1, CD1E, CPVL, SCN2B, TAF4, CDC42EP1, HHLA2, DFFA, SLC27A3, TEK, TRMT61A, AGPAT5, HMHB1, TOP1, ALG12, INS, TUBD1, NPR1, NEO1, PIN1, OTOR,
REG1A, PIGQ, ALKBH4, SKP2, MFHAS1, ACTR5, ARMC7, SPTBN4, GRAP, C3orf36, NKX2-8, GLI1, MMP17, PPY, TIMM44, CTNND1, TBC1D9B, LDAH, ABCB1, RCBTB2, PPP2R5E, DNAAF5, TBX21, RUSC1, CCL11,
GCG, ENTPD2, MIPEP, ZC4H2, MAPKBP1, PDZK1IP1, FLT4, TSC22D4, EPHA4, CD244, SLC6A12, CD3G, MZB1, RAD52, MSRB1, DHRS11, FOXE3, CIC, CAPN11, ITPKA, SGTA, ACP6, CAPN10, ZNF197, AVP,
PHYHIP, SNPH, HSPA12A, RNASEH2B, GIT1, KCNK12, MYH9, TAS2R9, EIF4G3, HES1, PTCD1, MPHOSPH9, CDC6, FGF6, RABEPK, CELA3A, NPRL2, TUSC2, RGS9, NHERF4, PINLYP, CDH6, SPEN, ACE2, KCNAB3,
ROBO3, EXO1, FAM110D, VIL1, EML1, TTC38, MVB12B, SLC12A1, NDRG3, GRWD1, SNTG2, PIK3CD, GATA6, PFDN1, SLC18A3, ECE2, SVIL, ADISSP, LZTR1, FCGR3B, H2AX, GBX1, PTCRA

Decreased expression (159):
TIMP1, F8, NUPR1, MMP19, PTHLH, CFH, SNX13, TSC22D3, EMP1, ANXA10, DUSP12, ZNF701, AZGP1, AHR, PSMB1, ZNF587, HSBP1, F5, ZNF226, PLA1A, SERPINB5, F3, CCT6B, AFF4, ZNF432,
KLHDC2, TBC1D9, MARCHF1, TIMM17B, NAA11, LARP7, C4BPA, RAB27B, ACVR1, COX7A1, PSCA, RANBP9, KALRN, TCP11L1, ZNF274, CFD, APOD, MAGED2, HSPB3, PIR, GABPB1, FOXA1, AGTR1, KLHL12, KAT5,
TNFRSF9, IL1R1, DERL2, MYL2, TFPI, CXCL13, GRB14, SLN, BAZ1A, SLPI, HNRNPDL, ZNF23, PSMC6, TMPRSS4, DNASE1L1, SCAF8, BCKDHA, MYOM1, ZNHIT3, CCNO, IL13RA2, GLOD4, SERPINA3, CCT6A, CPT1A,
ANKRD12, PEF1, ANG, ZSCAN9, FN3KRP, PHF8, NNMT, KLF3, ADAT1, NAPG, HABP2, GRIK2, NCBP2, LRRC36, ANKRA2, C5, TUBA3D, SAV1, WDR45, MCL1, RAN, SLC35B1, KDSR, ITGA10, TLR2,
ADAM28, STEAP3, CCDC68, SLC9A8, SCCPDH, AKR1C2, ARNT2, POM121L9P, PLAAT1, SNAI2, ACYP2, CCDC22, GBP2, HPS5, TM2D1, LANCL2, TRH, PLP2, PLPPR1, TPD52L1, HMGCL, DNALI1, BIRC3, CIAO2B, WIF1,
TOPBP1, VEGFA, KRABD4, DHX8, FGGY, VCPKMT, CPB2, OARD1, UBFD1, NEK1, GPKOW, FIP1L1, WDR13, GABRP, TRIM45, ZNF136, TSN, HOXB6, ITIH3, PMF1, AGA, CTAGE9, MYOT, POU4F1, AKR1C1,
NAA35, NXF2, PDLIM5, SIRPG, CALCRL, GAD1, ARID5B, BZW1, AFTPH
